Increased/decreased drug resistance in HAP-1, Tunicamycin 0.15 nM
Homo sapiens, BioGRID ORCS

The authors screened for human ubiquitin pathway genes, including 629 E3 ubiquitin ligases and 56 deubiquitinating enzymes (DUBs), whose knockout led to increased resistance to the specified drug (positive log2fc) or increased sensitivity to the drug (negative log2fc).|Biological process: Endoplasmic reticulum

Cells: HAP-1 (Chronic Myelogenous Leukemia Cell Line)
Setup: Drug Exposure, 8 Days, Tunicamycin 0.15 nM
Phenotype: response to chemicals
Library: CRISPRn (Hundley, 2021) (CRISPRn, knockout, Cas9)
Format: Pool, positive and negative selection
Genes scored: 697
Analysis: Log2 Fold Change (L2FC)
Hit criterion: Score.1 (Log2FC) <= -0.3 AND Score.2 (p-Value) <= 0.01 OR Score.1 (Log2FC) >= 0.3 AND Score.2 (p-Value) <= 0.01
Study: Hundley FV (2021), PMID 33539788

Hits (1):
- SYVN1 (synoviolin 1): Log2FC -0.315
